Organism: Homo sapiens
Source: CM4AI KOLF21J CRISPRi Gene Perturbation Atlas, Harmonizome

Up-regulated genes (231):
INA SPATA32 IDO2 MCCD1 CNGB1 WAS VCX3B RSAD1 ALOX15B TUBB1 OR1C1 NPSR1 MLN LCN2 PADI6 OR52N2 NRROS UPK3A ALS2CL CD96 DYNLT5 ZNF648 LURAP1L FAM180A ADAMTS19
KLHDC1 EDAR GSTM4 GLYATL1 FLNB IRX1 TMEM235 LOC124909439 KHDRBS2 QNG1 KLHL41 PTK6 GJD3 PP2D1 CISH PLPPR4 CALCA TRA2A LTBP1 DMBT1 MAGEA4 CFC1 LRRC43 PIGZ ZEB2
CLDN5 TSNAXIP1 ZMYM2 SLC10A5 AXDND1 KLHL24 CFAP299 ZNF804B C2CD4D CCZ1 ANGPTL3 SLC22A8 NADK2 HSD17B13 CSAG3 GPRC6A LTBP3 PTBP1 BLOC1S3 LCNL1 R3HDM2 PDK4 TRIM42 SPEM1 MORC4
BIRC3 IL17C LSP1 OR56B1 IL1R1 GATA5 ADAM11 FAM81B GAB2 CLDN34 ELAVL4 SHISA8 GJB6 CHRDL2 MORN5 ZWILCH GJB5 AANAT HGF PLIN4 CDCP2 CHRFAM7A HTR1B POU5F1B CFAP69
C7orf33 SULT1A4 STAM PRR29 CCDC83 LRRC1 LGALS12 TRPV2 RTL9 MIOS SPOCK2 BOLL SCGN SH3GLB2 PAWR TNFSF15 CYP2A6 ADRA2B MLANA CD300LF OR1B1 APOL1 PCP4L1 MTNAP1 FREM1
RIMBP2 TMEM89 NOD2 TDRD7 PCDHGA12 FKBP6 DGAT2 OR4N2 SULT6B1 TERB1 CCR6 TEX2 SNX18 PCDHGA3 FAM50B PEBP4 NDP SLC22A14 MOBP MINDY4B DDIAS EBF1 MYO7B ENTPD2 CSF3R
POFUT4 OR52E5 RGPD4 ATXN1 PGM5 GABRA4 CAMK1G ASB15 PSORS1C2 SPDYC MB HS6ST2 CYP4A11 FOXD1 ILDR1 AKT2 OAZ3 OR2AG2 KANK3 FYB2 RASL11A ALG10B RIMBP3 PSTPIP1 ATG101
TAMALIN SMARCB1 EPPIN OCM IRF8 CATSPERD CORT CYP27B1 PLA2G5 LRRC42 ICAM4 TM4SF18 NRGN RB1 NCR3LG1 GOLGA8N GPR68 ZNF497 HHLA2 GREM1 GREP1 TAS1R1 GCNT7 STAB1 HJV
GDF9 CFAP141 KCNC2 DEFB134 MUSK NPIPB8 DDX47 PMCH ZDHHC15 DCT EBF3 UPK1A MPO ZNF365 SERINC2 BTG4 RAD21L1 MAL TMEM40 OR6B3 BHLHA9 HTR3B TPBGL MFAP5 MYBPHL
LRRK2 TMEM221 OR10A6 PRSS21 AGAP9 GGACT

Silenced gene: KLHL26
